Gene set: BRD-K72636697_QL-X-138_A375_24_h_1.11_um
Species: Homo sapiens
Database: Harmonizome dataset LINCS L1000 CMAP Signatures of Differentially Expressed Genes for Small Molecules
Set type: small molecule perturbation
Association: gene-small molecule associations by differential expression of gene following small molecule perturbation
Measurement: gene expression by L1000 assay

Increased expression (50):
ADRB2, AHNAK2, ANXA3, ASAP2, CAPN3, CD24, CD44, CLGN, DDIT3, DKK1, EGFR, EGR1, FHL2, GREM1, H2AC6, H2BC12, H2BC12L, H2BC5, HLA-DQA1, IGFBP7, IGHM, IMPDH2, KLF5, LAMB3, LAMC2,
LGALS4, MAFF, MFAP5, MYC, NEAT1, NPDC1, NT5E, PHLDA1, PLCB4, PPP1R15A, RND3, SAT1, SERPINB5, SIRT3, SNHG32, SOX9, STX1A, TFPI2, TNFRSF10B, TNFRSF12A, TSC22D1, TSPAN4, TSPAN8, VEGFC, YBX3

Decreased expression (35):
PSIP1, DHCR24, ITGAE, RAD51C, SLC39A8, FABP4, SLC1A1, DDIT4, MSX1, ALDH1A2, LPL, CCNE2, ME1, SCD, ANP32E, VLDLR, KIF20A, SHCBP1, ALDOC, CCND3, SQOR, RRM2, DCPH1, MLLT11, ESR1,
POLE2, ACAT2, HS3ST1, 1060P11.3, ARHGEF6, HCLS1, SNX10, TCFL5, MREG, CCNA2
